Organism: Homo sapiens
Source: Enrichr library LINCS L1000 Chem Pert
Set type: genes differentially expressed after treatment with a drug or compound
Resource: https://clue.io/

Up-regulated or higher (40):
- PROS1 (protein S)
- FHL1 (four and a half LIM domains 1)
- SPATA6 (spermatogenesis associated 6)
- CEP104 (centrosomal protein 104)
- TMEM258 (transmembrane protein 258)
- CLN3 (CLN3 lysosomal/endosomal transmembrane protein, battenin)
- ANKRD12 (ankyrin repeat domain 12)
- ENSA (endosulfine alpha)
- APEH (acylaminoacyl-peptide hydrolase)
- ADAMTS7 (ADAM metallopeptidase with thrombospondin type 1 motif 7)
- EZH1 (enhancer of zeste 1 polycomb repressive complex 2 subunit)
- H2BC8 (H2B clustered histone 8)
- GAR1 (GAR1 ribonucleoprotein)
- ZNF783 (zinc finger protein 783)
- CHKB (choline kinase beta)
- ATXN1 (ataxin 1)
- STK38 (serine/threonine kinase 38)
- ZNHIT2 (zinc finger HIT-type containing 2)
- TM4SF1 (transmembrane 4 L six family member 1)
- APOE (apolipoprotein E)
- STK10 (serine/threonine kinase 10)
- CASKIN2 (CASK interacting protein 2)
- ZNHIT6 (zinc finger HIT-type containing 6)
- CLCNKB (chloride voltage-gated channel Kb)
- EP300 (EP300 lysine acetyltransferase)
- CPOX (coproporphyrinogen oxidase)
- ERG28 (ergosterol biosynthesis 28 homolog)
- NMT1 (N-myristoyltransferase 1)
- PNP (purine nucleoside phosphorylase)
- CLU (clusterin)
- MYLK (myosin light chain kinase)
- MIA2 (MIA SH3 domain ER export factor 2)
- CD81 (CD81 molecule)
- PTK2B (protein tyrosine kinase 2 beta)
- FBXO9 (F-box protein 9)
- AMDHD2 (amidohydrolase domain containing 2)
- CEP68 (centrosomal protein 68)
- AOX1 (aldehyde oxidase 1)
- SYNGR3 (synaptogyrin 3)
- TLE6 (TLE family member 6, subcortical maternal complex member)

Down-regulated or lower (18):
- AKIRIN2-AS1
- AMACR (alpha-methylacyl-CoA racemase)
- BHLHE40 (basic helix-loop-helix family member e40)
- BLCAP (BLCAP apoptosis inducing factor)
- CCNB1 (cyclin B1)
- CD164 (CD164 molecule)
- CD44 (CD44 molecule (IN blood group))
- CDC42 (cell division cycle 42)
- DUSP4 (dual specificity phosphatase 4)
- GPATCH3 (G-patch domain containing 3)
- HES1 (hes family bHLH transcription factor 1)
- HLA-DMA (major histocompatibility complex, class II, DM alpha)
- LAMC3 (laminin subunit gamma 3)
- POP4 (POP4 ribonuclease P/MRP subunit)
- STAT5B (signal transducer and activator of transcription 5B)
- TFDP1 (transcription factor Dp-1)
- TIMM17B (translocase of inner mitochondrial membrane 17B)
- WASF3 (WASP family member 3)

Gene set: CPC018 MCF7 24H-u0126-10.0
